Pinacidil
Homo sapiens, Enrichr library LINCS L1000 Chem Pert Consensus Sigs

Set type: genes differentially expressed after treatment with a drug or compound
Resource: https://maayanlab.cloud/sigcom-lincs/#/Download

Up-regulated or higher (243):
CPSF4, PITX1, OSBPL10, TCTA, CAMK1, CCR2, SLN, TBC1D16, ELP5, PTTG1, ENO3, CXCL10, ANOS1, TOP2A, HOPX, TIMM13, PDLIM3, NREP, LPCAT1, ZNF146, AP5M1, TTN, POLR1D, OSR2, NAPA,
KIF20A, ACADVL, FCER1G, OXA1L, S100A4, KANK2, HPGD, REXO2, MYC, DES, KRT6A, SERPINB9, RHOBTB3, PWP1, C1QB, EZH2, ZNF22, TSEN2, COL4A1, MFAP5, MYBPC1, CD53, PDLIM5, PTP4A3, MEX3D,
IDH3A, AGT, TCF4, MS4A6A, COL4A6, EXPH5, LY6E, CDC34, MAGEA6, IL2RB, NT5DC2, MAP7, BSG, SCGB1D2, FMOD, ITGB2, MEIS1, COL4A5, PLAGL1, TMEM176B, TAX1BP3, KCNK3, PSD4, LAT2, RTN2,
MEST, SMTN, SKP2, GSTA4, MAN2A1, ENPEP, HOXB6, GPX1, ATP2B4, HSPB8, MAPK9, IL32, TNNC1, NMU, PPL, NNMT, PAXIP1, S100A14, ELP1, FAM3C, PODXL, GSTT1, SLC25A11, ACTC1, CA12,
P3H2, CCDC86, C1QA, GZMA, GNLY, IFITM2, NNT, RAD23A, PAFAH1B1, CD14, SIAH2, MAGEA3, TNNT1, RND3, SETBP1, FXYD6, GJA1, MFAP2, KRT16, TFF3, FUT1, NUPR1, SNCAIP, ALOX5AP, ABHD17A,
METTL3, TSPAN12, SPRR1B, PCLAF, CYP11A1, ARHGAP44, UBE2S, SLCO4A1, EMP3, LGALS8, SPON1, CD320, MYL1, VSNL1, BHMT2, ACTA1, EMX2, C3, IDO1, TYMS, PRDX2, FGL2, DUSP14, PRL, POLR2J,
HOXA11, BPGM, SLC6A8, MRPL12, PLAAT3, TENT4A, TMEM147, PDZRN3, TGM2, TMSB15A, KANK1, CXCL11, PMP22, ENPP2, ZIC1, NES, PAX6, WIZ, MTRR, CNPY3, ASS1, TNNC2, HOXB2, SACM1L, NKG7,
NUSAP1, MYH3, KCTD14, EML3, KCNN2, RARRES2, CKM, VEGFA, KLHL41, IFITM3, FIS1, LGR4, AKT1, PIM1, MICU2, CAPG, HPGDS, PHACTR2, LMNB2, RNASE1, CKB, MMP11, DDX39A, ATP5MF, CDH18,
IMPA2, SPON2, TNNI1, STK26, CD151, WT1, RPL10, ATP6V1D, PRF1, FSTL1, EPHB2, OGDH, SLC1A3, HMG20B, CST1, FCER2, NXN, SSX1, SLC4A2, IRF8, CXCL9, PLA2G2A, FBN2, TFF1, MTCL1,
TGM3, CEACAM1, SLC26A2, NAA15, CDC20, PRC1, AHNAK2, TLK2, TNC, GABBR1, TMEM158, HSPB6, ADAMTS5, IFITM1, PSMA3, LEF1, SERPINF1, B4GALT3

Down-regulated or lower (244):
STEAP1, HBB, ALCAM, SP110, MCTP1, CYP51A1, NQO1, AREG, JAK1, RRAGD, FTH1, PABPC3, SLCO3A1, ATP1A1, SNAPC1, PCM1, TBC1D15, RCN1, KLF2, PF4, MT1H, PIK3IP1, CEACAM6, TP63, MMD,
GALNT6, CXCL8, KDM3A, SPINT2, UBE2E3, NMI, XPNPEP1, SP100, SCD, PPBP, MUC5AC, ZBTB16, CAST, AKR1C2, ACAT2, TREM1, AKR1C1, CMPK1, RPS27L, MKNK2, DDB2, ADIRF, BMP6, LMBRD1, KDSR,
THBS1, MT1HL1, BCL2A1, CXCL2, MMP7, GSTM3, TPBG, ANXA1, ATP6V1H, SDC4, CXCL12, C7, KIF14, FBP1, SLC39A8, DHCR24, ERAP1, AKR1C3, DDIT4, MT2A, RAB21, CBFB, HSPD1, CAB39, VWF,
CSTA, EAPP, SRPX, PDCD4, ADD3, ATF3, PHF20, DNAJB4, PLLP, ACVR1, KCNJ15, HEXB, MCAM, TOB1, ZBTB10, SLC22A4, FZD6, CHST15, PAH, GRAMD1C, C5AR1, SAT1, SELE, ARG1, FGFR3,
BTG3, CIRBP, CHEK1, SKAP2, SARAF, SERPINA1, RAB11FIP1, BAMBI, PPP1R16B, MT1X, NR1D2, EBP, JAG1, UBQLN2, EIF5A, FABP4, TNFAIP3, TMBIM6, CRELD2, LYPD1, HSPH1, MSMO1, TF, DNAJC6, SGK1,
FOSB, TCF7, MAL, ROBO1, SSBP2, CDKN1A, JOSD1, CD52, MARCKS, SORBS2, TLR4, TMBIM1, SPINK1, SLC35E3, GPR137B, NGRN, RARRES1, PCDH9, SORL1, CEBPB, SMARCA2, PDIA3, ATP6V0B, TFPI, CSGALNACT2,
CPT1A, ITGB1BP1, DUSP3, KRT5, MT1M, THBS2, ATIC, MT1G, AHR, BCAS1, BHLHE41, SPP1, CYP1B1, PAPPA, TM4SF1, SCG5, PBX3, NTRK2, TSPAN8, LY96, DKK3, SERINC3, MBD2, SPARC, ATP2B1,
CTSS, ZNF423, G0S2, NET1, CXCL5, YPEL5, ICAM2, MYH11, MT1F, KCNK1, TGFA, CLDN5, PHLDA1, CEP57, CXADR, DHRS2, FAIM, NMRK1, UCHL1, GNG11, AK4, MAP1LC3B, CDKN1B, FAM171A1, LPIN1,
MAFB, UGT2B28, KYNU, LY75, EPCAM, PRKACB, DHRS3, FOXC1, S100P, PCSK1N, RIPK2, HAT1, IL1R1, PLPBP, AZIN1, COL14A1, ACSL3, ASCL1, SLC7A11, CBR3, BST1, LAMP3, PTX3, GCA, CSGALNACT1,
FERMT1, CLC, CXCL3, IL6ST, CYCS, DEFB1, AQP9, ELF1, NUP93, EFCAB14, WDTC1, TSPYL5, ITGB3, NRIP3, NFIB, MPO, BCAT1, MLF1, KCNJ16
